Organism: Homo sapiens
Source: Enrichr library LINCS L1000 Chem Pert
Set type: genes differentially expressed after treatment with a drug or compound
Resource: https://clue.io/

Up-regulated or higher (117):
ABCC5, ABI2, ADAM17, ADCY9, ADRA1A, ADSL, ALDH18A1, ALDH7A1, ALPK1, ANO10, ANXA2P1, ANXA2P2, ARHGAP26, ARSD, ATP6V0A1, ATP6V0A2, ATP8B2, BAIAP3, BRAP, CACYBP, CAD, CCDC91, CCKBR, CD24, CD4,
CD8B, CDC14B, CDC42EP4, CEP135, CFHR4, CLASP2, COL4A3, COMMD8, COPZ1, COX7A2, CROCCP3, DMAC2, DUSP7, ECH1, ECPAS, EEA1, EFHD1, EGLN1, EI24, ELP4, ENDOU, ETHE1, ETV2, FBXO24, FERMT2,
FOSL2, FRS2, GJB3, GYG2, HAX1, HHLA1, HIC2, HIP1R, HLA-DRA, HNRNPA3, HTR5A, ICAM2, IFNA14, IFT22, IL16, KDM4A, KHDRBS1, KIAA0319L, KIF18B, KLHDC8A, KLK13, KRT10, KRT16, LMX1B, LOC100507009,
MAGOHB, MAT2A, MFNG, MPP3, MVB12B, NABP2, NFX1, NMRK1, NOS2, NPTN, NPTX1, NR4A2, OTOF, PAGR1, PEG3, PHC1, PPFIBP2, PPP1R7, PRDM4, PTMA, PTPRJ, QKI, RAB3GAP2, RADX, SLC17A7,
SUV39H1, TAF1A, TCF12, TCP11L1, TMEM230, TMEM97, TUBB6, UCP3, VAMP2, VARS1, ZNF132, ZNF783, ZNF79, ZNF821, ZNF91, ZNHIT2, ZNHIT6

Down-regulated or lower (67):
AAK1 ABCA6 ACTL7A ADAMTS8 ANP32A AP3S2 APOA1 ARHGAP26 ARIH2 ATP6V0E2 ATXN10 BBS7 BNC2 CARMIL1 CASKIN2 CCDC25 CCL19 CENPC CETN3 CHRNG CHST10 COL9A2 CRY2 CTF1 CYB561
CYFIP2 DCAF8 DNTTIP2 DPYSL4 EIF1AX EIF4B EIF5 ELF5 EML3 FAM174B FGFR2 FKBP4 GNPDA1 GPR135 GUCY1A1 GZMB HINT1 ICAM3 JADE2 KCNK10 KIF14 KLHL21 MNAT1 NRAS NUSAP1
PGRMC1 PLEKHH3 PLSCR3 PLXNA1 PRKAR1B PRR15L RXYLT1 SATB1 SCP2 SMNDC1 SQOR STAT5B TACC2 TCERG1 TDRD3 USP14 ZNF586

Gene list: CPC008 HEPG2 6H-ncgc00184830-01-10.0
